Set: MAPKAPK2 knockdown 96h A549
Species: Homo sapiens
Database: Enrichr library L1000 Kinase and GPCR Perturbations
Set type: genes differentially expressed after knockdown, knockout, mutation or overexpression of the named gene
Resource: https://clue.io/

Up-regulated or higher (300):
ABCC8, ADARB2, AFAP1, AFF2, AGFG2, AHI1, AKIP1, AP3B1, ARHGEF15, ARSD, ARSF, ASMT, ATF7IP2, ATP2B3, AVP, AVPR1B, BAZ2A, BFSP2, BTBD7, C22orf31, C2orf72, C3orf36, C5AR2, C8orf44, CALCR,
CAPN11, CATSPERG, CBLB, CCT8L2, CDH20, CDH7, CDK13, CDK5R2, CDKL3, CDKL5, CEACAM4, CFAP410, CHEK1, CHRNA4, CHRNB2, CHRND, CHRNG, CLDN11, CLN8, CNTFR, CNTN2, CPLANE2, CRX, CRY2, CRYGA,
CYP2A7P1, CYTH1, DBF4B, DCLK2, DDO, DDX25, DLC1, DNAJC28, DOCK9, DOP1A, DOT1L, DRD2, DSTYK, ECEL1, EEF1A1, EFR3B, ELAC1, ELP6, ERC2-IT1, ESS2, ETV3, EVI5, EXOSC1, EXTL1, FADS3,
FAM174B, FBXL18, FGF22, FGF23, FIG4, FKRP, FNDC8, FOXC2, FOXE3, FRAS1, GATA2, GATB, GDNF, GEMIN7, GJA9, GJC2, GLRA1, GNAS, GNAT2, GOSR2, GPER1, GPR45, GPX5, GRK4, GSG1,
GUCY1A2, H4C7, HABP4, HCN2, HERC2P3, HEXA-AS1, HFE, HNF4A, HTR2C, HTR4, HTR7P1, IDS, IGF1R, IL18BP, KCNB1, KCNH1, KCNIP2, KCNMB3, KIAA1654, KIF24, KIF26B, KIF2A, KLF17P1, KLHL25, KRT19P2,
LAMA1, LHB, LHCGR, LINC00574, LINC00588, LLPH, LMTK2, LOC100129648, LOC100130354, LOC100294145, LOC400084, LOC646934, LOC729164, LOXL1, LRRC3, LRRN2, LRTM1, MAGIX, MAN2C1, MAP3K13, MAPK11, MAU2, MBL1P, MBTD1, MC2R,
MCF2, MED25, MFAP1, MINDY2, MLN, MOG, MON2, MPL, MR1, MROH7, MSH3, MTMR8, MVB12B, MYCT1, MYF5, MYH15, MYL7, NAT8B, NDST1, NECTIN1, NOP14-AS1, NOVA2, NOX3, NR2E3, NR5A1,
NTSR2, OCLM, ODZ3, OPN1SW, OR2H2, OR2J2, OR3A1, OR3A2, OSBPL7, OVOL1, PAWR, PAX7, PCDHA2, PCDHA3, PCDHA5, PCDHB17P, PDCD1LG2, PDE6A, PDE7B, PDGFB, PDIA2, PDZD7, PGK2, PHAF1, PHF20L1,
PHF24, PHLDB1, PIN1P1, PITX3, PIWIL2, PKD2L2, POM121L2, PPIL2, PPP1R37, PQBP1, PRAMEF12, PRKCH, PRMT8, PROP1, PSEN1, PTPN21, PVT1, QPCTL, QTMAN, RAB40A, RAB40AL, RAMP2, RAPSN, RASAL2, RBPJL,
REPS1, RFC1, RFX3, RHO, RNF216, RNFT1, RORB, RRAGB, RSPH6A, S1PR2, SARDH, SCAND2P, SEMA7A, SLC12A4, SLC13A2, SLC22A14, SLC26A1, SLC38A7, SLC6A7, SMAD5-AS1, SMG7-AS1, SNAPC3, SNTG2, SP2, SP3P,
ST3GAL2, STK38, TAAR5, TACR1, TAF11, TAF9, TAS2R9, TBC1D29P, TBX1, TECPR2, TECTA, TEDAR, TEX28, TEX41, TMEM238L, TMEM8B, TMPRSS6, TNFRSF9, TP53AIP1, TPT1, TRIP11, TRPC2, TRPM1, TSC22D2, TSPY1,
TTLL5, TTPAL, USP2, USP49, VENTXP1, VPS41, VWA7, YY2, ZFR2, ZFTRAF1, ZFYVE26, ZIC4, ZKSCAN5, ZNF112, ZNF154, ZNF174, ZNF34, ZNF355P, ZNF41, ZNF44, ZNF446, ZNF493, ZNF614, ZNF79, ZXDB

Down-regulated or lower (300):
AANAT ABCC9 ABCG4 ACAT2 ACOT9 ADAM20 ADAM5 ADGRE3 AFF1 AGFG1 AKT2 ALDOA AMBN AMPH ANKRD34C ANP32CP ANXA2P3 AP4E1 APTX ARHGAP4 ARK2N ATAD2B ATAD5 ATP1A3 ATXN2L
B4GALNT1 BAZ1B BCS1L BIRC5 BLVRA BRAF C19orf73 C1QBP C2CD5 CACNB1 CAMK2A CAMSAP1 CAMTA2 CAPN10 CCDC106 CCDC28B CCDC85B CCHCR1 CCNA2 CD5 CENPO CENPS CEP41 CFAP74 CHAF1B
CHD5 CHMP1A CHMP5 CLEC4M CNOT1 CNOT9 COL19A1 CRHBP CUTC CYP1A2 CYP2F1 DAZAP1 DCAF15 DCTPP1 DDX28 DEPDC1 DLGAP2 DNAAF2 DUS4L DYRK1A EDC4 EEF1G EIF4EBP1 ELF2 ELK4
ESRRA EWSR1 EYA3 FAM131A FAM76A FANCA FLOT1 FOXD3 FRS3 FUBP1 FUT5 GALK1 GART GAS8-AS1 GGA1 GGA3 GLE1 GML GMNN GPATCH3 GPR173 GPRIN2 GRIN1 GRK2 GTF2A1
GTPBP4 GTSE1 GUCA1B H2AC16 H3C1 H3C11 H3C7 H4C13 H4C2 H4C5 HAND2 HCFC1R1 HCG26 HCRTR1 HIRIP3 HROB HSPB1 HYDIN ICE2 IGHA1 IKZF4 IL11 INPP5B INTS1 ITPA
JAK3 KCNS1 KCNV1 KDM8 KNOP1 KRAS KRR1 KRT33A KRT33B KRT36 KRT38 KSR1 LATS1 LDB1 LILRA6 LILRB3 LMX1B LOC100128640 LOC100507284 LRRC40 LSM12 LUC7L2 MAGEC2 MAL MAP3K12
MAPKAPK2 MARS1 MATR3 MCM3AP-AS1 MCOLN1 MELTF MIA2 MKRN2 MOSPD3 MRPL12 MRPS16 MTA2 MTSS2 MUTYH MYC NAA11 NCAPH2 NEUROD6 NKRF NLE1 NOC2L NOC4L NOCT NPHP1 NPPC
NRF1 NUP54 OR1A1 OR1D2 OR2S2 OR5I1 OR7C1 P3H3 PADI1 PAGR1 PAICS PAXBP1 PDK3 PELI2 PIGO PKD1 PLA2G3 PLA2G6 PLAC4 PPP1R3A PRDM8 PRKAA2 PRPF18 PSMD11 PSMD9
PTMS RAD52 RASSF8 RBM26 RFC2 RFX2 RHBDL1 RPL12 RPL17 RPL27 RPL34 RPL36A RPL39 RPL9 RPS15A RPS27 RPS3A RPS6 RUNX2 RUVBL1 RXRB S100A4 S100A6 SBNO1 SBNO2
SCCPDH SCN5A SCRT1 SDHB SH3BP2 SHH SHMT2 SIGLEC1 SIPA1L3 SIRPB1 SIRT5 SIRT6 SLC25A17 SLC4A7 SLC9A5 SOCS7 SOX14 SP4 SPAM1 SPART SRCAP SRRM1 SSRP1 SYNCRIP TAAR3P
TAF4 TBCE TBR1 TCF20 TDRD1 THAP7 THRAP3 TIMELESS TIMM8A TMCO1 TMCO6 TMEM121 TOMM22 TPP2 TRAF2 TRAIP TRIM3 TRIM48 TRPA1 TRPM2 TRPV5 TTPA TUBGCP3 U2AF2 UBAP2L
UBE2A UBE2M UCKL1 UCP3 UPF3A URB2 USP19 USP21 VPS4A VPS53 WDR59 WDTC1 XIAP XRCC3 XYLB ZDHHC6 ZNF142 ZNF24 ZNF37BP ZNF391 ZNF484 ZNF609 ZNF688 ZNF764 ZSWIM1
